BRD-K09863466
Homo sapiens, Harmonizome dataset LINCS L1000 CMAP Chemical Perturbation Consensus Signatures

Set type: small molecule perturbation
Association: gene-small molecule associations by differential expression of gene following small molecule perturbation
Measurement: gene expression by L1000 assay

Increased expression (222):
PIK3R3, THUMPD1, ITPR1, ALG13, PDE10A, GABRA6, HMMR, CA8, BCL9, PEX12, WDR19, CTSK, ZNF267, MATCAP2, RPGRIP1L, ARG2, BRD8, TCEAL9, LRRC49, ZNF200, CSAD, ZCCHC10, CDR1, PIKFYVE, DNAJC12,
ZNF222, MED21, PIK3C3, HNRNPH2, NXT2, DGKB, RPS18, RPAP3, GPR85, TMEM135, RAD51AP1, FGFR1, HOXC10, GLA, SLC44A1, EYA1, RECQL, RAB5B, SETBP1, PDCD4, MRFAP1L1, ZFYVE26, NR1H3, POLR2J4, ZFP30,
MMP16, SRPK2, BTN2A2, RELN, FNTA, KIAA0586, FAM204A, PSD3, TBX3, GHR, IFT70A, DNAJC16, CCDC30, ZNF226, YEATS4, ZNF484, STEAP1, GAS1, SLC35E3, KLHL20, MFAP1, BNIP3L, ZNF84, LRCH3, TTC33,
IFT74, PPP1R9A, SPATA7, ZNF423, DENND4A, BMPR1A, NRN1, TCIM, DNM3, TCEAL1, KRIT1, PDCL, SDHAF3, KLHL3, BBS4, PTGIS, ECM2, PCLO, DNAJC28, TBC1D15, GLRB, PLAG1, PRPSAP2, OLAH, FAM174B,
SLC16A4, ZNF12, IRF2, COL14A1, NIT1, ZNF107, KCNAB1, ASPN, TVP23B, NSUN7, CLCN5, VEZT, TRIM38, PDGFRL, RHOQ, LRP2BP, AMOT, TERF2, EEF1AKMT3, ABHD18, ZNF235, FOXA1, EPM2A, ADAM12, CPD,
H2AZ1, SERINC5, PCDHA2, NEK2, SCN1A, TSPAN9, SSX1, SLC61A1, ORC5, ZNF254, GAD1, M6PR, NUMB, LGR5, TRIP11, NAIP, MSR1, POLG2, ARMCX6, NEK1, ANO3, GGNBP2, TRPS1, SRD5A3, OLFM4,
CCT6B, KERA, CFAP69, CHRDL1, PLCB4, ZNF529, NSMCE4A, MMP9, EOLA2, CNOT2, MON2, STAM2, CEP97, COA1, ZBED8, ZNF430, WBP11, GPR6, HS3ST1, RNF13, DGLUCY, CCDC121, FBXL14, CROT, SPP1,
COL15A1, FAM186A, TOX3, MN1, TMF1, MANSC1, ZNF518A, NRIP3, FKBP15, TGFBR3, BET1, ANKRD17, CCN4, THAP10, TRIM9, YARS2, CEP72, DHRS2, LRRC37A3, WDFY3, MAGI2, RNF41, IST1, ATG14, CYLC1,
IFT22, G3BP2, HOXC6, FCF1, KLRC3, SAP30, CRNKL1, PIK3R1, ZBTB1, SLC30A1, MXRA5, WDR59, NME5, ST18, RAI2, NUDT13, PHOX2A, ZNF432, ZNF345, ANKRA2, SERTAD3, PSME3IP1

Decreased expression (445):
FRS3, KCNS1, OR1F2P, RPIA, AVP, CBX2, LILRB1, GLRA2, SOX21, PRKACA, TACR3, MAST1, TSPAN32, GPR173, DNASE1L2, CTNNA3, GJD2, DENND1C, MRPL12, CALY, GFRA3, P2RY2, ADISSP, ARFRP1, BOP1,
OVOL2, MYH7B, ATAD3A, PYY2, TOLLIP, EFNA2, OBSCN, BMP15, HROB, ALLC, ZBTB7B, PYY, PCYT2, HRAS, PHKG1, DHX34, CLN6, EPN1, PPP1R14B, RNF126, TAF1C, PPDPF, ZNRF4, DUS1L, ST3GAL4,
LILRB3, ZNF787, BAK1, ITPRID2, PRDM8, RAD23A, DOK3, TOP6BL, DGKQ, MBD3, RNF208, SH3BP1, FGF22, SPMAP2, TPSD1, ROBO4, KLK10, FGF21, HOXA3, PTCRA, HRH2, HEYL, EMX1, DLEC1, KLF15,
STX10, CLPTM1, COL4A2, FUT7, HGH1, ST7L, GAS8-AS1, ZFTRAF1, SAMD4B, SIGLEC5, CPTP, PRPF31, POU5F1P3, DNAAF8, RHOD, CASR, RRP9, UBE2S, ACTB, TGM3, TRIM46, OXCT2, PPIL6, PREP, GJB4,
ATG3, USP39, GRIK4, ANAPC1, SLC9A3, ABHD8, NR1H2, AKT2, ARHGDIA, GRM2, C6orf15, PTPA, SLC6A13, NTN1, NDOR1, SIT1, CARM1, CD1B, SLC17A4, MAP3K10, FZD9, KCNQ4, APOL5, POU5F1B, TMSB10,
ART4, GADD45A, MYO15B, FGF6, FKBP8, HTR1D, GNB2, PFKFB1, DMAC2, TMEM259, DNM2, SH3BP2, DNASE1L3, SLC47A1, SLC25A10, PRMT1, TP73, CLDN9, SRM, GJA8, CDHR5, NUDT3, CNOT3, C1orf35, DPM2,
CD1D, SNAPC2, TUBB6, TMEM59L, MMP17, AGPAT2, CHRNE, NMRK2, TRMT1, CCL23, TOM1L2, UBE2M, RAB3D, HS6ST1, RAB11B, FOXL1, RAB35, CDC37, PPP6R1, TRPM6, ESRRA, CLUH, MAPK3, CD302, CATSPERZ,
ZFP36L1, DDX51, OR1A2, PDGFB, ATOH1, CHRM5, GIPC1, COX5A, SOX14, CHRNA3, GPAA1, PTGES2, NDUFA3, RNF126P1, AP2M1, BCL2L10, TADA2A, TEX261, GRK2, ODF1, CRYBB3, HNRNPUL2, HSF1, PPP2R1A, PCDHGA3,
OR1D2, ESD, STX11, CLIC3, ADGRB1, URM1, MRPL23, ARTN, SOCS7, CYP4F12, RNPEPL1, SPOUT1, U2AF2, DHRS12, ISOC2, DISC1, RUVBL2, NDST1, GFRA4, SERPINE1, ARMC6, GRIN1, PTCH2, GET1, PSORS1C1,
ZBTB32, KRT81, CYP11A1, AAMP, SLC6A3, TAF6L, TSPO2, NCAPH2, HSPD1, SCRIB, MAPRE3, NCR2, HCN2, PAX7, TBC1D22A, KLK14, PRKCG, LHX5, ARPC1A, GNRH2, FBXW2, EDA2R, ALDH3A1, PRB1, BTNL8,
WNT6, ADAM19, PRRG2, GFUS, EXTL1, GPR135, TNS4, SLC25A42, HTR3B, CCT5, FGR, KCNC4, SCARB1, ATF6B, MTDH, TUBA8, LENEP, OTOF, PRPF19, SLC7A1, CNPY3, GNAI2, ALPP, HTR1B, ZNF324B,
CD33, PLEKHG6, SRY, SIGIRR, POLD1, TEF, TOMM40, NPBWR2, IFRD2, KLC2, MTNR1A, MALL, GAMT, SLURP1, LCN1, EPAS1, EPS8L2, OSBPL7, FFAR3, GAST, TIMM44, KCNE2, TBC1D17, S100G, TIMCC,
SUPT20H, ASB6, ILRUN, CDT1, CACNA1E, CIZ1, SNN, ACBD4, MYL11, CCKBR, AANAT, SELENOW, POU3F3, CCDC70, COL4A1, CRYBA4, ZPR1, SNCB, CC2D1A, PDE6G, NEK3, PSMF1, MTA2, SH3GLB2, ACTN3,
NOC2L, RXFP3, RXRA, PRKAR1B, WNT7A, ANKRD2, AGPAT1, CALB2, NPAS1, EDN1, B3GAT3, RASA3, DAGLA, CCL1, FOXE3, SCRT1, TAF10, AVPR1B, ALPL, FAAP100, CACNA1B, BCL11A, DRG2, SLC1A7, GSK3A,
KMT2D, NSMF, SLC66A1, HSD3B2, POMC, MOS, KRT76, EHMT1, GTPBP3, GABBR2, EFCC1, PPP5C, PAK4, CA6, RASSF7, CHRNB2, PRDM14, RAC3, OLA1, PRRG3, CACFD1, BAIAP2, NCLN, GJA3, EXOSC5,
IDUA, TRAF2, LRFN4, CD1A, RPS6KB2, NRGN, KCNQ1, AEN, SET, B3GNT4, NCOA2, MAP3K19, PIDD1, FAM120A, SEMA6B, FLNA, KMT5A, LMTK2, ATP5F1D, EPS8L3, RUSC2, GDF2, KCNQ3, SBF1, PSORS1C2,
MAP2K2, CBLC, RNASET2, AQP6, SMYD5, RFX2, EHBP1L1, GJB3, CFL1, IHH, VWA7, LIMK1, SLC38A12, TMED9, TNNT1, ATP8A2, BAX, ZNF428, CHRNA4, TTLL12, HOXB1, LTK, ABCG4, SPANXD, KANSL3,
SHARPIN, KLHDC8A, LMF2, TMSB4Y, HOXC8, CDC42EP1, LLGL1, AMHR2, TH, BYSL, BSG, TGM5, FAM53B, GSTM2, HR, PHF11, PNOC, PLA2G2E, EDN2, FOXN1
